Gene set: CPC003 HCC515 6H-bufalin-10.0
Species: Homo sapiens
Database: Enrichr library LINCS L1000 Chem Pert
Set type: genes differentially expressed after treatment with a drug or compound
Resource: https://clue.io/

Up-regulated or higher (67):
AAMDC ABCA5 ADAMTS7 AKR1B1 AMDHD2 ANKRD10 AQP1 BABAM2 BCLAF1 C11orf71 C5 CALD1 CASP10 CBX4 CCL25 CD44 CDK10 CEP76 CHD8 CLCN7 COL4A3 CPEB3 CPLX2 DCTN2 DTNA
DYNC1LI1 ECH1 ENTREP3 EVL FRY GPC1 GPR107 GRIK1 GZMA HAVCR1 HIC2 HTATSF1 ITGA5 ITGA6 KIF5C LAP3 LSM14A MARS1 MBNL1 NUP93 OXSR1 PGRMC1 PNLIPRP2 PNP POU5F1P4
PRCP PRX PWP1 QTGAL RAD50 RBMS1 REG1CP SOX11 SPEN TAF1A TARBP1 UTP14A ZKSCAN5 ZNF821 ZNF862 ZNF91 ZWINT

Down-regulated or lower (57):
- CASP10 (caspase 10)
- IFT74 (intraflagellar transport 74)
- LYRM1 (LYR motif containing 1)
- PMPCA (peptidase, mitochondrial processing subunit alpha)
- KDM6A (lysine demethylase 6A)
- AGPAT1 (1-acylglycerol-3-phosphate O-acyltransferase 1)
- IFT122 (intraflagellar transport 122)
- CASKIN2 (CASK interacting protein 2)
- LPGAT1 (lysophosphatidylglycerol acyltransferase 1)
- B3GALT1 (beta-1,3-galactosyltransferase 1)
- CENPC (centromere protein C)
- TAT (tyrosine aminotransferase)
- PNLIPRP2 (pancreatic lipase related protein 2 (gene/pseudogene))
- AFF1 (ALF transcription elongation factor 1)
- BNIP3L (BCL2 interacting protein 3 like)
- CYP2A7 (cytochrome P450 family 2 subfamily A member 7)
- ITGB3 (integrin subunit beta 3)
- ST3GAL6 (ST3 beta-galactoside alpha-2,3-sialyltransferase 6)
- LRP3 (LDL receptor related protein 3)
- PDE4DIP (phosphodiesterase 4D interacting protein)
- AURKA (aurora kinase A)
- NPBWR2 (neuropeptides B and W receptor 2)
- DCAF7 (DDB1 and CUL4 associated factor 7)
- TSPAN4 (tetraspanin 4)
- CYP2E1 (cytochrome P450 family 2 subfamily E member 1)
- CAPZA1 (capping actin protein of muscle Z-line subunit alpha 1)
- AUP1 (AUP1 lipid droplet regulating VLDL assembly factor)
- PPFIBP2 (PPFIB scaffold protein 2)
- IPO13 (importin 13)
- NR2F6 (nuclear receptor subfamily 2 group F member 6)
- ASMT (acetylserotonin O-methyltransferase)
- DLG4 (discs large MAGUK scaffold protein 4)
- NPHS2 (NPHS2 stomatin family member, podocin)
- MELK (maternal embryonic leucine zipper kinase)
- HTR3A (5-hydroxytryptamine receptor 3A)
- HFE (homeostatic iron regulator)
- IDH1 (isocitrate dehydrogenase (NADP(+)) 1)
- ADGB (androglobin)
- EML3 (EMAP like 3)
- ARSD (arylsulfatase D)
- ALDOA (aldolase, fructose-bisphosphate A)
- PPIA (peptidylprolyl isomerase A)
- DGCR6L (DiGeorge syndrome critical region gene 6 like)
- ANK1 (ankyrin 1)
- ACO2 (aconitase 2)
- NAV2 (neuron navigator 2)
- P2RY13 (purinergic receptor P2Y13)
- ASGR2 (asialoglycoprotein receptor 2)
- TMEM109 (transmembrane protein 109)
- MMP2 (matrix metallopeptidase 2)
- MOG (myelin oligodendrocyte glycoprotein)
- ATAD2 (ATPase family AAA domain containing 2)
- AIMP1 (aminoacyl tRNA synthetase complex interacting multifunctional protein 1)
- IDH2 (isocitrate dehydrogenase (NADP(+)) 2)
- FAM53B (family with sequence similarity 53 member B)
- KRT31 (keratin 31)
- GOLPH3 (golgi phosphoprotein 3)
